CPC006 HEPG2 6H-4-demethoxydaunorubicin hydrochloride (65)-0.08
Homo sapiens, Enrichr library LINCS L1000 Chem Pert

Set type: genes differentially expressed after treatment with a drug or compound
Resource: https://clue.io/

Up-regulated or higher (60):
- DDB2 (damage specific DNA binding protein 2)
- ZNF93 (zinc finger protein 93)
- NR1H2 (nuclear receptor subfamily 1 group H member 2)
- ERBIN (erbb2 interacting protein)
- HRC (histidine rich calcium binding protein)
- DGCR6L (DiGeorge syndrome critical region gene 6 like)
- NPHP4 (nephrocystin 4)
- ZWINT (ZW10 interacting kinetochore protein)
- GDF10 (growth differentiation factor 10)
- DUSP6 (dual specificity phosphatase 6)
- ZSCAN12 (zinc finger and SCAN domain containing 12)
- ATG9A (autophagy related 9A)
- SLC5A6 (solute carrier family 5 member 6)
- FZD1 (frizzled class receptor 1)
- ATP1B1 (ATPase Na+/K+ transporting subunit beta 1)
- CREB3L1 (cAMP responsive element binding protein 3 like 1)
- CCDC177 (coiled-coil domain containing 177)
- ZNF787 (zinc finger protein 787)
- ALG12 (ALG12 alpha-1,6-mannosyltransferase)
- GAA (alpha glucosidase)
- ZNHIT2 (zinc finger HIT-type containing 2)
- ZNHIT3 (zinc finger HIT-type containing 3)
- CETN1 (centrin 1)
- ZNRF4 (zinc and ring finger 4)
- HBB (hemoglobin subunit beta)
- DNM1L (dynamin 1L)
- SH3BP5 (SH3 domain binding protein 5)
- ZYX (zyxin)
- FOXC2 (forkhead box C2)
- CTDP1 (CTD phosphatase 1)
- DICER1 (dicer 1, ribonuclease III)
- ZZEF1 (zinc finger ZZ-type and EF-hand domain containing 1)
- STOML2 (stomatin like 2)
- ZNHIT6 (zinc finger HIT-type containing 6)
- HTR5A (5-hydroxytryptamine receptor 5A)
- GUF1 (GTP binding elongation factor GUF1)
- CRTC3 (CREB regulated transcription coactivator 3)
- FIS1 (fission, mitochondrial 1)
- C5 (complement C5)
- HAX1 (HCLS1 associated protein X-1)
- APOE (apolipoprotein E)
- ZRSR2 (zinc finger CCCH-type, RNA binding motif and serine/arginine rich 2)
- ADH5 (alcohol dehydrogenase 5 (class III), chi polypeptide)
- STAT3 (signal transducer and activator of transcription 3)
- AP1S1 (adaptor related protein complex 1 subunit sigma 1)
- ATXN2L (ataxin 2 like)
- CHRD (chordin)
- EIF3G (eukaryotic translation initiation factor 3 subunit G)
- NTRK2 (neurotrophic receptor tyrosine kinase 2)
- ARID5B (AT-rich interaction domain 5B)
- AARS1 (alanyl-tRNA synthetase 1)
- ATXN10 (ataxin 10)
- ZSCAN16 (zinc finger and SCAN domain containing 16)
- ZNHIT1 (zinc finger HIT-type containing 1)
- AKR1B1 (aldo-keto reductase family 1 member B)
- ZNF79 (zinc finger protein 79)
- EPOR (erythropoietin receptor)
- ERAP1 (endoplasmic reticulum aminopeptidase 1)
- GABRP (gamma-aminobutyric acid type A receptor subunit pi)
- ZNF783 (zinc finger protein 783)

Down-regulated or lower (54):
APLNR, ATP6V0E1, IMPG1, KLF3-AS1, RARB, PNLIPRP2, MYL9, LDAH, NR4A3, ASB1, ELSPBP1, CACNB1, OXCT1, PTPRC, XK, HNF4A, APEH, NRTN, CAPRIN1, PPIG, NR2F6, AKAP9, DNPH1, HNRNPL, NRSN2,
ATG12, CDH2, NPBWR2, KNOP1, DYNC1LI2, ABCC8, ALMS1, ABCC6, CRISP1, NR3C2, DAXX, ITGA8, COPS8, ARIH2, COPS7B, ACTR5, ADRB3, DPY19L2P2, CUL9, P3H2, EFNA4, CAPNS1, LPGAT1, ST3GAL6, OR10J1,
CTAG2, PLEKHH3, BZW1, PMPCA
